Set: Differentially Expressed Soluble Proteins In Cerebellum Of 8 Wk R6/2 Mice PXD004973
Species: Homo sapiens
Database: Enrichr library HDSigDB Human 2021
Set type: gene signatures collected for Huntington's disease research
Resource: https://www.hdinhd.org/

Genes (675):
FABP5P3, SPOUT1, ATP5PD, YAP1, RRAS, CAMK2D, GNG10, CBX1, RPL7A, KLHL22, TPM1, NDUFB4, ILK, NUP35, H3C15, L2HGDH, TANGO6, HNRNPA0, ESYT2, PURA, ANPEP, HSPG2, ZSWIM8, ZC3H15, UQCR11,
PLA2G6, CPTP, CNPY3, DGKE, HNRNPA2B1, BAX, ADAM9, DYNC1I2, PARVA, WDR45B, ITFG1, EIF5, DDX24, GOLPH3, DNAL1, STXBP6, SLC1A2, THY1, MRPS10, TXNRD2, ASPA, FOXN3, FZD1, CCDC92, RPL23,
DHRS4L1, RPP14, TLE5, UBE2L3, MOB2, RPL31, CSTF2T, GSKIP, PPP6R1, UQCC1, NRBF2, DCPH1, DCTN4, NCAPG, SHANK1, REEP4, KIT, UCHL1, UBE2L5, CDK17, MT-CO2, SRR, APOL4, CSNK2A3, MRPS33,
TIMM44, ALDOC, HAUS1, NDUFS5, PTPMT1, RBM7, ABLIM1, GRIA1, TMEM169, ELOB, PPP1R2P1, ACSL6, RSPH4A, TUBB4A, SNRPN, XPNPEP1, FABP5, ALG2, WNK1, RTN3, CRYZL2P, DLG3, ETHE1, DYNLT3, MRPL20,
ZYX, CX3CL1, MAOB, PDXK, IGSF11, MOXD1, LSM12, DPEP1, DEF6, FAM120A, PRPSAP2, SCD, SEPTIN3, LILRA2, CACFD1, LRP5, SURF1, SLC44A1, BCL2L13, PLIN3, CRAT, CHMP3, PGLS, GET3, GCSH,
ARCN1, AGPAT3, HSPA12B, GLRX3, RBM5, SNAP91, PML, LRFN2, DZIP3, GPC1, GAD2, SNRNP40, ATP6V0C, PAPSS2, GDA, H2AX, PCYT2, ADCY2, MAML2, CACNA2D2, NUP153, LILRA3, AGFG1, PHACTR1, CCSAP,
CTNNBL1, CKMT1B, BRK1, MSRA, ARHGAP26, COL6A3, CYB5B, DNPH1, PPP1R2, APOL1, DKC1, SCRN1, SAE1, UBLCP1, LIN7A, DAG1, RPL12, SERPIND1, SS18, LILRB5, HNRNPA1L3, SV2C, HNRNPA1, TIMM50, SPTBN2,
VGF, DNAJA3, OTOF, COPS8, STK26, ADGRG1, RELL2, THUMPD1, EXOSC5, RPL13A, FGF1, BCHE, PPM1G, RBM14, IMMT, PEA15, NME3, CRK, KCNAB2, RHOA, TBC1D15, PRKD3, CDK19, CDH13, SUCLA2,
ACAA1, ANKMY2, WIPF1, RMDN1, RFTN2, NMNAT3, ANKRD29, ABCA9, OPALIN, SPAG7, MPP3, COX6C, TRIP12, CNOT7, PXMP2, KBTBD4, CDC73, TWF2, SLC18A2, MRPS14, TRA2A, PAK2, IGSF8, PCDHA13, RNPC3,
NTRK2, GIT1, PRUNE2, FLOT2, SEC23B, METAP2, NR2C1, CDH7, BTD, TOP2B, RAE1, LILRB1, KCTD12, CADM2, CPQ, TMEM9B, SMCR8, CRYZ, CMPK1, SOX18, PFDN6, CRYZL1, TTPA, HINT1, VCAN,
NT5C, COASY, KCNJ3, RPL7, FBXO3, EIF3CL, LILRA6, BARHL2, AQP4, H3C14, PGD, CKMT1A, ZBTB18, DNAJC6, VAT1, RPS10, PHKA1, MOSPD2, FBXL19, NUCLEOLIN, SDC3, CD99L2, GPATCH4, MEF2D, CD38,
NSDHL, MYADM, HK1, UNC119B, FNDC3B, RUVBL1, RMDN3, EIF2A, OSBPL8, APP, EIF2S1, ALG9, CIAPIN1, SV2A, ADCY4, H2AZ1, PRDX1, SYN2, ISY1-RAB43, NFASC, PICALM, ACTN1, ARL4C, CSNK2A2, CYP2J2,
COPA, FUS, ARHGAP27, CERT1, SRSF3, GRID2, CLVS1, XPOT, AHNAK2, OGFRL1, NDUFAF4, ST13P5, ZNF334, DDX6, MTHFS, SLC7A2, SERPINA3, SPAG9, SF1, LPCAT4, H1-5, CDK15, PMPCA, IFT46, UPF1,
DBN1, AXL, BCLAF1, LRP2, EML1, YARS1, RABIF, HACL2, CDKN2AIP, POU3F1, ABI2, SEPTIN5, CNTNAP3, G3BP2, CUL5, BCAS3, ASPHD2, MRPL21, RNF103-CHMP3, DSTN, PLP1, LILRB2, CD14, EIF4H, MARK3,
TOMM34, CCT4, RBMS1, INTS7, SACS, APOL2, EXOSC6, LLGL1, NAXD, SSB, FYCO1, ELP4, UROS, TXLNG, UBL3, DECR1, ATP5MJ, DNAJA1, RANGAP1, THEM4, DGKZ, PCDHA10, CBS, CDK7, M6PR,
NCOR2, CDC42, TEKT3, SLC27A1, ST13, MAD2L1BP, ROCK1, COPE, RABGGTA, TNS2, PRKCB, CP, CDKL1, HTRA2, GIT2, DCTN6, PLXNA3, GDAP1L1, NUP160, PLCB4, GPSM1, THRAP3, TMEM266, H2AZ2, UBAC2,
FTL, ANGEL2, MLXIPL, APOBR, SYNPR, DBNL, HNRNPA1L2, DDI2, POLL, EIF3C, MTSS2, PHYHIP, RRAGA, ARF5, RBM26, SIRPB1, EPHA1, ISY1, RASAL3, DDX23, TTLL12, MFF, MPC2, DPYSL4, CACNA1G,
ENDOD1, CSNK2A1, FGG, VAMP3, GRK2, HNRNPA3, CLIP3, PRELID3A, SLC4A7, SQOR, PRKDC, COPS5, KGD4, SCN1A, ACAT2, S100B, GGACT, STX18, CSTF2, CORO2B, FETUB, IQCB1, PPID, RPS2, KARS1,
RPL24, KRT222, SNCB, EEF1D, PPP1R16A, H3C13, LURAP1, LILRA1, AIMP1, PRADC1, APOL3, SIK2, SNRPG, ALDH3A2, SNRPB, AFG1L, VTA1, ST13P4, DMAC2L, PACRG, IGF2BP3, HAPLN2, CADM3, RMP64, GABRD,
GCLC, AFG2A, SRP14, UAP1L1, PLEKHH1, TMEM106B, AGAP1, CLSTN1, MAGEE1, GRM4, HAGH, PTRH2, NELFCD, ZGPAT, PPP1R2B, HNRNPK, DBI, SIRT4, EIF1AD, ZNF236, CLPB, CARHSP1, DPY30, AHSA1, CDK8,
DCUN1D2, SLC17A5, PABPC1L, PCMT1, HEXB, DPYSL5, LXN, GLS, VPS35, SMARCE1, DBT, ELF3, SNURF, ADD1, SLIRP, SNRPGP15, MED13, HARS1, COQ8A, MTARC2, KCTD6, FAM169A, SCYL2, DHRS4L2, ANKRD44,
FAM162A, RAPGEF3, PSME1, ITGA9, HMGB2, HOOK3, EDEM2, PDXP, UPF3B, TFPT, QSOX2, IQSEC2, BATF, ATP6V1A, TXNRD1, DLGAP1, PCP2, CMTM5, BSN, PARP12, ATXN10, CA8, CNTNAP3C, TRMT1L, PPP1R16B,
GRIA4, ECH1, SLC33A1, POMGNT1, CMTR1, SLTM, EMC3, MYOM1, PRRC2A, SYT12, SIRPG, WNK4, LANCL2, SGCD, MRPL24, PRRC2C, SCAF8, OGA, PALM2AKAP2, MFSD6, NAE1, YIPF1, RAPGEF4, SNTA1, SOWAHB,
CYFIP1, MST1R, CFAP20, GNAI1, TSPAN2, CETN3, CC2D1B, BLOC1S5, H3-3A, CADM4, ALDOA, LAMP2, KATNAL2, PIN1, NCDN, HPRT1, HIP1R, CDADC1, EXOG, CNTNAP3B, ACY1, EIF1, CDH20, PLA2G4E, SYNCRIP,
RTN4, SEC22B, XPR1, SLITRK2, SLC8A2, KLHDC7A, SNRPD3, PACSIN3, SPG21, ODAD2, USP47, DHRS4, COIL, LYRM4, ARMC6, SLC25A4, CABLES2, FXYD1, GPX7, TNS3, MAP3K20, OLA1, USP12, SNCAIP, PIK3CA,
RPL38, H3-5, MTERF1, HNRNPF, VAPA, SET, EP300, YLPM1, MAP3K15, PTEN, PTBP1, SIRPA, ACTC1, H1-3, ATP6AP2, HMGB1, ACSL1, DENR, PPP2R2A, TTC38, LILRA4, SLC35A2, DNAJC7, SEC13, DENND11,
RNF214, PPP1R17, EFNB1, C1GALT1C1, HMGCS1, NEDD4, ABCB7, LDAH, DHX38, LDHA, BZW2, ARRB1, TALDO1, SETSIP, SMC5, KATNAL1, RBM14-RBM4, ALDH8A1, AHSG, PHACTR4, YWHAG, CHCHD6, LRIG1, SOX9, EIF4E
